BRD-K50168500_canertinib_HS578T_3_h_0.04_um
Homo sapiens, Harmonizome dataset LINCS L1000 CMAP Signatures of Differentially Expressed Genes for Small Molecules

Set type: small molecule perturbation
Association: gene-small molecule associations by differential expression of gene following small molecule perturbation
Measurement: gene expression by L1000 assay

Increased expression (26):
1060P11.3, BID, CAPN2, CASP10, CD44, CSGALNACT1, CXCL1, CYBA, CYP1B1, DAPK1, DDX3Y, ETV5, FRZB, HNRNPC, NLGN4X, PLAC8, PSAT1, RNF144A, SOCS2, SPTBN1, TMSB15A, TNFSF10, TPBG, TRIB2, TRIM2,
TSPAN8

Decreased expression (49):
AGL, CRNN, S100A14, MAP7, CXCL13, EMP1, DKK1, H1-0, PTGDS, MMP9, KRT6B, TSC22D1, MICAL2, RHCG, CHI3L1, ADM, CD24, CYB5A, CLTB, F3, GJA1, GADD45B, INHBB, CD52, HPGD,
S100A2, PLAGL1, CA12, MAL, DBI, TRAC, SIRT3, SPINK5, CRCT1, TMEM45A, AGT, TFF3, TCF4, ADRB2, EFNB2, SPRR3, IGFBP2, KRT5, CCL19, SPP1, CD9, KRT6A, KRT4, HOPX
